Organism: Homo sapiens
Source: Enrichr library SysMyo Muscle Gene Sets
Set type: genes differentially expressed in disease samples or models against controls
Resource: http://sys-myo.rhcloud.com/

Up-regulated or higher (41):
AP1S2, AQP1, BACH1, BACH1-IT1, BMP4, C1orf198, CCDC167, CREBRF, CTBP1, DPM2, DSTN, EDNRA, ENDOD1, FADS2, HEY2, HLA-DMA, LDB2, MAP2K6, MAP3K5, MDFI, MTUS1, MYO1C, NETO2, PAK2, PLTP,
POU5F1, PPFIA2, PRICKLE1, PTMS, RBPJ, SAP18, SHLD2, SMN1, SMN2, SMTN, SNTA1, STAT5B, STX3, TAL1, TEAD3, TNS1

Set: MGS135 Human prim myoblast diff v undiff PMID 16679024
Study: PMID:16679024
